Set: yohimbine-1763
Species: Homo sapiens
Database: Harmonizome dataset CMAP Signatures of Differentially Expressed Genes for Small Molecules
Set type: small molecule perturbation
Association: gene-small molecule associations by differential expression of gene following small molecule perturbation
Measurement: gene expression by microarray

Increased expression (98):
ACAN ACAP1 ACKR5 ACTC1 ADAM8 AKAP10 ALG13 ARID4B BAG3 BAZ2A C14orf93 C4BPA CA12 CNNM2 CSF2RA CYP4F12 DDX28 DIO2 DMTN DOCK5 DPM3 EGR4 EHBP1 EHD1 EML2
ENTPD1 EPOR EPX EXOG FMOD FOXN3 FSCN3 GCDH GIMAP5 GK GLRX3 GPHN GPRIN2 GRK5 GRM6 H4C11 HAAO HP HPS1 HR IDH3G MAP4 MAST2 MED9 MPV17
MTERF4 NEFH NPEPL1 PAFAH1B3 PDIA4 PDLIM1 PFN2 PGC PIK3R2 PRDM4 PSIP1 RAB3A RNASE3 S100A8 SBF1 SEC23IP SEMA4G SGSM3 SGTA SLC35C1 SLC7A8 SMG5 SMIM8 SNAPC4 SPA17
SPDEF SPN SPRY4 SPTLC2 SRCAP TBC1D2B TJAP1 TLR4 TMOD1 TUBGCP2 TXNL4A UBE2O UNC13B USO1 VAC14 WDR44 WIPI1 WSB1 WWC2 ZKSCAN5 ZNF408 ZNF589 ZNF669

Decreased expression (100):
ABCA11P, ABCC4, ABHD3, ACIN1, ACTR8, AP1G2, ASCC1, ATXN2, BCKDK, C11orf68, CCDC6, CCNT1, CD101, CD151, CD302, CD48, CD81, CDCA3, CLASP1, CLASRP, CSK, DDX60, DECR2, DGLUCY, DLEU2,
DPYD, DPYSL2, DUSP11, DYNLL1, EEF1AKMT3, EMD, ENDOG, EXOSC9, FAM222B, FBXL4, FPGS, GPATCH2, GPR183, HACD2, HARS1, IGKV1D-13, KDM3A, KIAA0894, KIF18A, KIFAP3, KIFBP, LOC202181, MACIR, MAGOHB, MAN1C1,
MAPK3, MCM10, METTL22, MINDY3, MPDU1, MRPL28, MRTO4, NACA4P, NCF2, NRBP1, NUP93, OIP5, PDK1, PELI1, PHLPP1, PIK3R5, PPIP5K2, PRMT3, PSTPIP1, PTH2R, PTPN4, RARS1, RBBP7, RBM47, RMDN3,
ROGDI, RPRD2, RSF1, SERPINE2, SIRT6, SLC12A7, STARD3, SUZ12P1, TBC1D31, TENT5A, TMEM135, TMEM14A, TMEM165, TOE1, TOMM22, TSC22D1, TUBA3D, TXLNA, UBAC1, UBE2NL, WDR82, YEATS2, ZKSCAN4, ZNF426, ZNF652
